Organism: Homo sapiens
Source: Enrichr library LINCS L1000 Chem Pert
Set type: genes differentially expressed after treatment with a drug or compound
Resource: https://clue.io/

Up-regulated or higher (107):
KIAA0753 KIF5C ZPBP COCH ADCYAP1 CEP76 SLC5A6 ZZEF1 KDR ALG8 ALDH7A1 ASAP3 CLEC4A CLCNKB P4HA2 MSX1 PPP1CA KAZALD1 PIN1P1 BTF3P11 ATP6V0C ZSCAN12 CBLL1 CDV3 TRIM13
ADH5 FGF5 NRSN2 RFX1 CTRL C2CD5 ADD3 AURKA FBXL12 GALR2 ELK1 MPC2 WNT7A STUB1 ZNRF4 HBB SOX11 ZNF93 ZNF821 CA4 GPR37L1 HUNK C5 C11orf71 JUN
ASMTL ATXN2L HUS1 ODR4 ASCL1 ASS1 SRCAP DENR ITGB4 PTMA CLPP CFH CAP2 CDK13 KERA GALK1 ZNHIT1 HNRNPA3 NPHP4 UBE2C DKK3 ARHGAP33 ZRSR2 ZSCAN16 TCAF1
EIF5A PRCP KCTD14 WSB2 CD6 NRXN3 MNAT1 XK THRA DYNC2LI1 ZYX NRTN CCND2 AR CHCHD7 TDRD3 CRADD CCDC59 TAF1A ALG12 EI24 FGFR3 ATP5PD KDM4B GFRA3
GRM5 GFRA2 GULP1 DHX38 ZWINT GNG5 CGREF1

Down-regulated or lower (74):
AADAC ACKR2 ACSL5 ADAMTS2 AICDA ALOX5 AMDHD2 AMT AMZ2 ANAPC5 ARL6IP1 ASB4 ASGR1 ASXL2 BLK BLMH BSPRY BTD C3 CACNA1I CAPZA2 CCDC25 CCHCR1 CD81 CENPC
CEP164 CEP97 COL11A2 CPD CTRB2 CUL9 DDX49 DKC1 DMAC2L DNASE1L1 DPY19L2P2 EGFL6 EML3 EP300 FAM13A FHL2 FXYD7 GAS2 GNPDA1 HADHA HFE HINT1 HIPK3 HOXD12 HSPH1
IGHM IPO7 IVD KNOP1 KXD1 LYRM1 MAMLD1 MELK MRPL19 MYO1F NUS1P3 PPP1R17 PPP2R5A PRR15L PTK2B RECK RFC2 SLC19A4P SQSTM1 STAMBP TMCO1 TPI1 TUBB6 ZNF586

Gene set: CPC006 A549 6H-zm 336372-102.71
